# LJP008 HCC515 24H-AZ20-0.37

Organism: Homo sapiens
Source: Enrichr library LINCS L1000 Chem Pert
Set type: genes differentially expressed after treatment with a drug or compound
Resource: https://clue.io/

Up-regulated or higher (19):
- PON3 (paraoxonase 3)
- SLC38A1 (solute carrier family 38 member 1)
- CSTA (cystatin A)
- TXNDC9 (thioredoxin domain containing 9)
- KYNU (kynureninase)
- E2F2 (E2F transcription factor 2)
- IGL (immunoglobulin lambda locus)
- NQO1 (NAD(P)H quinone dehydrogenase 1)
- CSGALNACT1 (chondroitin sulfate N-acetylgalactosaminyltransferase 1)
- PIP (prolactin induced protein)
- ZBTB16 (zinc finger and BTB domain containing 16)
- CDC20 (cell division cycle 20)
- NTRK2 (neurotrophic receptor tyrosine kinase 2)
- AZGP1 (alpha-2-glycoprotein 1, zinc-binding)
- PIGB (phosphatidylinositol glycan anchor biosynthesis class B)
- ASNS (asparagine synthetase (glutamine-hydrolyzing))
- TNFRSF17 (TNF receptor superfamily member 17)
- XIST (X inactive specific transcript)
- FOXO1 (forkhead box O1)

Down-regulated or lower (61):
COL6A1 PGAM1 QKI DSP S100A9 RASA4 GPI TMEM47 TFF1 LEF1 AMIGO2 HGF KCTD12 RELN SLC16A7 TCTN1 BEX1 PAPSS2 SOX9 RPS4Y1 TOX3 CLEC11A MACF1 S100A8 DAB2
STXBP2 VCAN FAM162A CD36 TIMP3 CKB PLAT S100A6 NFAT5 KIT SERPINA5 MUC5B SPINK1 CDH2 PLA2G2A GSN SERPINA1 SERPINB6 FHL1 SERPINF1 CCL19 C7 MMP7 IGFBP5 COQ8A
HK2 PKM LGALS1 DDX3Y PTGDS FABP5 PDCD6 ENC1 SPON1 MMP12 S100A10
